Gene set: LJP006 HS578T 3H-radicicol-0.12
Species: Homo sapiens
Database: Enrichr library LINCS L1000 Chem Pert
Set type: genes differentially expressed after treatment with a drug or compound
Resource: https://clue.io/

Up-regulated or higher (34):
- BAG3 (BAG cochaperone 3)
- CCL18 (C-C motif chemokine ligand 18)
- CD14 (CD14 molecule)
- CD9 (CD9 molecule)
- CDC25B (cell division cycle 25B)
- CDC42BPA (CDC42 binding protein kinase alpha)
- CDC42EP3 (CDC42 effector protein 3)
- COG2 (component of oligomeric golgi complex 2)
- DNAJA1 (DnaJ heat shock protein family (Hsp40) member A1)
- DNAJB1 (DnaJ heat shock protein family (Hsp40) member B1)
- DNAJB2 (DnaJ heat shock protein family (Hsp40) member B2)
- DPYSL3 (dihydropyrimidinase like 3)
- F13A1 (coagulation factor XIII A chain)
- HMOX1 (heme oxygenase 1)
- HSD17B11 (hydroxysteroid 17-beta dehydrogenase 11)
- HSP90AA1 (heat shock protein 90 alpha family class A member 1)
- HSPA1A (heat shock protein family A (Hsp70) member 1A)
- HSPA6 (heat shock protein family A (Hsp70) member 6)
- HSPA8 (heat shock protein family A (Hsp70) member 8)
- HSPD1 (heat shock protein family D (Hsp60) member 1)
- HSPH1 (heat shock protein family H (Hsp110) member 1)
- MAGEA12 (MAGE family member A12)
- MAGEA3 (MAGE family member A3)
- MAGEA6 (MAGE family member A6)
- ME1 (malic enzyme 1)
- MS4A4A (membrane spanning 4-domains A4A)
- MS4A6A (membrane spanning 4-domains A6A)
- NEAT1 (nuclear paraspeckle assembly transcript 1)
- PAPSS2 (3'-phosphoadenosine 5'-phosphosulfate synthase 2)
- RGS2 (regulator of G protein signaling 2)
- SGK1 (serum/glucocorticoid regulated kinase 1)
- SLC2A3 (solute carrier family 2 member 3)
- SLC7A7 (solute carrier family 7 member 7)
- VNN1 (vanin 1)

Down-regulated or lower (22):
- ADRB2 (adrenoceptor beta 2)
- AREG (amphiregulin)
- CD24 (CD24 molecule)
- CYP4B1 (cytochrome P450 family 4 subfamily B member 1)
- EREG (epiregulin)
- FGG (fibrinogen gamma chain)
- HBB (hemoglobin subunit beta)
- IER3 (immediate early response 3)
- IGFBP2 (insulin like growth factor binding protein 2)
- KLK7 (kallikrein related peptidase 7)
- LGALS3 (galectin 3)
- LSM5 (LSM5 homolog, U6 small nuclear RNA and mRNA degradation associated)
- NQO1 (NAD(P)H quinone dehydrogenase 1)
- OPN3 (opsin 3)
- PLAC8 (placenta associated 8)
- PLAGL1 (PLAG1 like zinc finger 1)
- PTGDS (prostaglandin D2 synthase)
- PUF60 (poly(U) binding splicing factor 60)
- SERPINF1 (serpin family F member 1)
- SRPX (sushi repeat containing protein X-linked)
- TNFAIP8 (TNF alpha induced protein 8)
- TRDV3 (T cell receptor delta variable 3)
